Gene list: BRD-K76840893_-666_HEPG2_6.0_h_10.0_um
Species: Homo sapiens
Database: Harmonizome dataset LINCS L1000 CMAP Signatures of Differentially Expressed Genes for Small Molecules
Set type: small molecule perturbation
Association: gene-small molecule associations by differential expression of gene following small molecule perturbation
Measurement: gene expression by L1000 assay

Increased expression (54):
ZMYM2, CDK14, BACE2, APOD, CBS, ZKSCAN1, NFIL3, TFAP2B, CCNG2, GADD45A, CAST, MAFF, SQSTM1, GABRP, LDLR, EIF4B, DDIT4, 1060P11.3, HES1, ATF4, HMGCS1, FST, ZMIZ1, BASP1, SLC1A4,
CYP51A1, HMGCR, FOXO3, RB1CC1, MXI1, DDIT3, WASL, MCOLN1, ATF3, SARS1, TRIB3, FDFT1, SCD, MSMO1, GARS1, BHLHE41, BTG1, SPRED2, HBP1, MTHFD2, ARHGEF2, CCL18, JUNB, SASH1, NUPR1,
MYO10, FOLR1, ASNS, SNAI2

Decreased expression (49):
ALOX5AP CA2 CCN2 CCND1 CD14 CD24 CDC20 CHI3L1 CHMP4A CKB CSE1L CYBB DCN DDAH1 DKK1 DLGAP5 DLK1 GINS2 GJA1 HBB HMGB3 HOXB7 HSPA1A HSPA8 ITGA6
KBTBD11 KRT19 LGALS3BP MAT2A MFAP3L MYCBP NEDD8 PNP POLE2 POLR2L PRDX2 PXMP2 S100A8 SELENOW SORL1 SPP1 SRSF6 SYNM TGFBR2 TMEM14A TPM1 TPM2 VCAN YWHAB
